Set: Coronary Artery Nitrated Fatty GSE100676 2
Species: Homo sapiens
Database: Enrichr library RNAseq Automatic GEO Signatures Human
Study: GSE100676
Set type: genes differentially expressed between conditions of a GEO RNA-seq study

Up-regulated or higher (250):
MYO5A, RALGPS2, ZC3H12C, SLC6A6, GTF2E1, SYT14, AAK1, IL1B, SLC25A24, USP34, TIPARP, TMTC1, HAUS6, SNTB1, KCTD9, LPP, ME1, MMP16, GOLGB1, KLF11, ABCC1, CEP57L1, RP11-443P15.2, NXPE3, VPS13C,
CLIP4, TMED5, ELK4, RIF1, GPATCH2L, LACC1, GPAT3, ZBTB20, BMPR2, CAT, USP9X, CDK6, GNPNAT1, NIN, NT5E, NAV3, THAP1, TLR4, ATP6V1A, OSGIN2, DST, IDE, HSP90AA1, PURB, LBR,
USP12, ABCA1, SLC30A1, RGS17, PAK2, EDEM3, HSPA8, LRP8, ACAA2, KITLG, NCKAP1, ETV1, MACIR, SELENOI, UBL3, ACSL4, AMIGO2, ITGA2, TLK1, MOB1B, RGS4, LRP12, TAOK1, POPDC3, ADGRL4,
MEF2A, HIPK2, TXNRD1, SRXN1, FBXO30, MARCHF7, MAP1B, PSMD11, LIFR, F2RL2, SLC25A20, FAR1, ETV5, MMP1, USP24, IGF2BP3, ASPH, SLC7A11, CPT1A, HECTD1, MYCBP2, ANK3, PHTF2, ADGRL2, NQO1,
AGFG1, MKLN1, TNPO1, SLC2A12, AKR1B10, PCDH9, OSGIN1, ARPP19, CCDC68, AKR1C2, BRWD1, AKAP11, AMD1, SSR3, CEP170, HMGA2, TMEM135, NAA50, FECH, GLS, MGST1, GNA13, CEMIP2, HSPH1, FRMPD4,
ANGPTL4, WDR3, CLOCK, BOD1L1, DIPK2A, PTAR1, LNPEP, TRA2A, PTGR1, CDK17, NOVA1, FLRT2, GPD2, SUZ12, PDK4, STK17A, ATP8B1, PSMD12, LIMS1, NUFIP2, TXN, UGDH, SAMD8, GSR, SACS,
KCNE4, UBA6, AHCTF1, UBR5, USP14, TMTC3, EDNRB, KATNAL1, UTRN, PRRC2C, VCAN, TRIM16, DICER1, ATP6V0A2, AGTR1, FGF5, EXOC5, SMC6, YWHAG, YES1, EMP1, AKR1C3, G3BP1, HMOX1, PHC3,
REEP3, KMT2C, CLTC, ROCK2, STK39, CTSL, PLIN2, PGD, PRDX1, LRRC58, MLLT11, LRRC8D, ATM, CPEB2, PPP1R15B, CAMSAP2, SYNJ2, F3, WWTR1, FMNL2, AGL, SGTB, PELI2, PHIP, SMG1,
CYP1B1, AZIN1, UTP23, BDP1, NFAT5, ZBTB41, CXCL8, FAM241A, TDP2, SQOR, RRN3, GCLC, BIRC6, DNAJB4, AKAP9, LRRC8C, KLF10, MARCHF6, DCUN1D4, MEGF9, ACAP2, AP000769.1, AKR1C1, KCTD12, DOCK7,
NSUN3, CHORDC1, IL6ST, HMMR, CDH6, PICALM, CDC42BPA, EXOC6, FHIP2A, LPGAT1, FGF2, PDLIM5, PSME4, ACSL3, ATG2B, GCLM, SPRED1, CEP20, SLC16A6, CSGALNACT2, ZSCAN31, SLC6A15, LYPLA1, DDX21, SLC12A2

Down-regulated or lower (250):
B4GALT1, MAN1C1, IGFBP6, MVD, CD248, ORAI3, NAB2, LSS, FSTL3, RBM42, PIDD1, AKT2, GTPBP6, GAS6, MIB2, ABHD17A, AVPI1, NUPR1, SNX33, PASK, LCNL1, NPDC1, TNS3, YIPF3, CLPP,
FAM20C, C11orf96, SIPA1, PODN, MT-CO2, IL4R, CAVIN3, TSPAN9, MNT, OPLAH, MAP1LC3A, PALM, KIFC2, METRNL, DDIT4, MTA1, CXXC5, PPL, MIDN, UBXN6, CTSF, PLEKHG5, SIX5, ACAP3, PPDPF,
MAP2K3, ACVRL1, TRIM41, CLEC11A, RNF122, NICOL1, GAS1, P4HTM, CFB, TECR, METTL26, CDK10, RPL18, POLR2L, PDLIM2, DNASE2, ADGRA2, NUCB1, TRIP10, CDC25B, PNPLA2, ARFGAP1, NBL1, C8orf82, CTB-50L17.10,
SH3GLB2, FAAP20, FASTK, FBXL15, ATP5F1D, IFFO1, NUMA1, SPEG, YPEL3, NAGLU, BGN, ATOH8, FBLN1, MAN2C1, HDAC5, ENGASE, TGFB1, ERF, CLCN7, FDXR, NFATC4, H2AJ, JUNB, RPS15, FBLN2,
MKNK2, SERPINH1, COL3A1, CDKN2A, P3H3, BRAT1, MAPK8IP3, RFNG, RND1, HSPB1, XAB2, GCAT, HIC1, NADSYN1, MEGF6, TLE1, SCAND1, C1QTNF1, TMEM259, SMOX, MFAP2, LMCD1, LOXL1, SDF4, MSRB1,
TRIM8, SBNO2, KLHL17, NR4A1, ZNF580, VWA1, GPRC5A, PLCD3, FADS2, H1-10, TRAPPC5, PRRX2, PRDX5, MFAP4, AMOTL2, IER5L, JUND, TNS2, NISCH, TNFAIP2, DBN1, RING1, ANGPTL2, NYNRIN, TP53INP2,
PDLIM7, RPL18A, CPSF1, DENND2B, SLC43A2, GAMT, EPS8L2, OLFML3, DMWD, COX6A1, SNRNP70, BCL3, SPPL2B, ELN, CORO1B, UNC93B1, RPL28, BASP1, MAGED2, DMPK, ADAM33, PBXIP1, FKBP8, PTK7, SREBF1,
PKD1P1, EEF1D, SERF2, CEBPD, GGT5, ABTB2, ARHGEF17, FZD2, SELENOM, PCOLCE, PCED1A, CDKN1A, STK25, LMAN2, EMILIN1, EEF2, SLC25A29, SOX12, LDB1, SLC25A6, PDXK, PKDCC, MID1IP1, GPX4, H1-0,
PCYT2, PLXNB2, SLC16A3, CKB, CST3, SNX21, ST6GALNAC6, ZFTRAF1, KAZALD1, OGFOD3, ATG101, IFITM2, GPSM1, NME3, PDGFRB, PPP1R12C, FAM193B, EVA1B, TCEA2, OSR2, RPL36, RCN3, SAMD11, TCIRG1, VASN,
SPON2, MT1E, C1R, BBC3, GPRC5B, RPS28, SUN2, CREB3L1, SDC4, PHLDA3, PIK3IP1, BRF1, PYCARD, VPS9D1, CNOT12, PTGDS, FGFRL1, PC, METRN, DPP7, MXRA8, CNN2, PLEKHG3, ASAP3, TRIP6
